Organism: Homo sapiens
Source: Harmonizome dataset NIBR DRUG-seq U2OS MoA Box Gene Expression Profiles
Set type: drug perturbation
Association: gene-drug perturbation associations by differential expression of gene following drug perturbation
Measurement: gene expression by RNA-seq

Increased expression (27):
- GLS2 (glutaminase 2)
- SNRPA (small nuclear ribonucleoprotein polypeptide A)
- RPL28 (ribosomal protein L28)
- IMPDH2 (inosine monophosphate dehydrogenase 2)
- SEC61A1 (SEC61 translocon subunit alpha 1)
- MTHFD1 (methylenetetrahydrofolate dehydrogenase, cyclohydrolase and formyltetrahydrofolate synthetase 1)
- TUBB (tubulin beta class I)
- TMEM109 (transmembrane protein 109)
- PYCR1 (pyrroline-5-carboxylate reductase 1)
- VAPA (VAMP associated protein A)
- MYL2 (myosin light chain 2)
- ATOX1 (antioxidant 1 copper chaperone)
- RPL15 (ribosomal protein L15)
- RPS5 (ribosomal protein S5)
- KRT18 (keratin 18)
- CDKN3 (cyclin dependent kinase inhibitor 3)
- KRT17 (keratin 17)
- VPS28 (VPS28 subunit of ESCRT-I)
- SHMT2 (serine hydroxymethyltransferase 2)
- PPDPF (pancreatic progenitor cell differentiation and proliferation factor)
- MAP7D1 (MAP7 domain containing 1)
- PGP (phosphoglycolate phosphatase)
- FXYD5 (FXYD domain containing ion transport regulator 5)
- PTOV1 (PTOV1 extended AT-hook containing adaptor protein)
- HMGA1 (high mobility group AT-hook 1)
- RHOG (ras homolog family member G)
- HBA1 (hemoglobin subunit alpha 1)

Decreased expression (53):
BEX2 IDH3A TTYH2 RXYLT1 NME1-NME2 RSAD1 CDK1 CHCHD2 CTNNA1 CEBPD RPS17 SLC37A4 RAB34 SEC14L2 CLPTM1L MOB3A COTL1 RPL12 ELAVL1 SIVA1 PRDX3 RPL19 ATP6V1G1 RPL6 PTTG1
CSTB THAP8 GART EEF1D TUBA1B PACSIN2 CANX CNDP2 TCEAL2 SEC61B SAV1 TMEM11 DSN1 FUBP1 HPCAL1 RPS10 PSAT1 PDHX LAMTOR5 XAGE1A JPT1 SFT2D1 VIM VMA12 NACA2
PFN2 MAGEA3 CASC3

Set: AD-65-WK61_1uM
Dose=1uM, 3-{2-Cyano-2-[2-(2,4-difluoro-benzoylamino)-3-m-tolyl-propionylamino]-ethoxymethyl}-benzoic acid, Cathepsin B Inhibitors targeting CTSV, CTSL3P (Novartis, 10436731)
Link: https://pubchem.ncbi.nlm.nih.gov/compound/10436731
